Gene set: BRD-A06664848_-666_A375_6.0_h_10.0_um
Species: Homo sapiens
Database: Harmonizome dataset LINCS L1000 CMAP Signatures of Differentially Expressed Genes for Small Molecules
Set type: small molecule perturbation
Association: gene-small molecule associations by differential expression of gene following small molecule perturbation
Measurement: gene expression by L1000 assay

Increased expression (75):
- 1060P11.3
- ABCG1 (ATP binding cassette subfamily G member 1)
- ADAM28 (ADAM metallopeptidase domain 28)
- ARID5B (AT-rich interaction domain 5B)
- C1S (complement C1s)
- C6orf62 (chromosome 6 open reading frame 62)
- CALCA (calcitonin related polypeptide alpha)
- CCL19 (C-C motif chemokine ligand 19)
- CCL20 (C-C motif chemokine ligand 20)
- CD53 (CD53 molecule)
- CD69 (CD69 molecule)
- CDKN1C (cyclin dependent kinase inhibitor 1C)
- CFH (complement factor H)
- CHI3L1 (chitinase 3 like 1)
- CHIC2 (cysteine rich hydrophobic domain 2)
- CLEC2B (C-type lectin domain family 2 member B)
- CLU (clusterin)
- COL9A3 (collagen type IX alpha 3 chain)
- CP (ceruloplasmin)
- CSTA (cystatin A)
- DNAJB1 (DnaJ heat shock protein family (Hsp40) member B1)
- DUSP22 (dual specificity phosphatase 22)
- ELAVL1 (ELAV like RNA binding protein 1)
- FAM162A (family with sequence similarity 162 member A)
- FEZ1 (fasciculation and elongation protein zeta 1)
- FRZB (frizzled related protein)
- HERPUD1 (homocysteine inducible ER protein with ubiquitin like domain 1)
- HMOX1 (heme oxygenase 1)
- HOXC10 (homeobox C10)
- HOXC6 (homeobox C6)
- HSPA1A (heat shock protein family A (Hsp70) member 1A)
- HSPA4L (heat shock protein family A (Hsp70) member 4 like)
- ICAM2 (intercellular adhesion molecule 2)
- IDH2 (isocitrate dehydrogenase (NADP(+)) 2)
- IFITM2 (interferon induced transmembrane protein 2)
- IGFBP2 (insulin like growth factor binding protein 2)
- IGFBP5 (insulin like growth factor binding protein 5)
- IGFBP7 (insulin like growth factor binding protein 7)
- ISG15 (ISG15 ubiquitin like modifier)
- KRT14 (keratin 14)
- LAPTM5 (lysosomal protein transmembrane 5)
- LMO4 (LIM domain only 4)
- LYRM1 (LYR motif containing 1)
- MLLT11 (MLLT11 transcription factor 7 cofactor)
- MMP19 (matrix metallopeptidase 19)
- MSX1 (msh homeobox 1)
- MT1F (metallothionein 1F)
- NDRG1 (N-myc downstream regulated 1)
- NEAT1 (nuclear paraspeckle assembly transcript 1)
- NGRN (neugrin, neurite outgrowth associated)
- NR2F2 (nuclear receptor subfamily 2 group F member 2)
- NUPR1 (nuclear protein 1, transcriptional regulator)
- OLFML2B (olfactomedin like 2B)
- PCSK6 (proprotein convertase subtilisin/kexin type 6)
- PDIA5 (protein disulfide isomerase family A member 5)
- PSMD10 (proteasome 26S subunit, non-ATPase 10)
- PSPH (phosphoserine phosphatase)
- PTGDS (prostaglandin D2 synthase)
- RASA1 (RAS p21 protein activator 1)
- RBP1 (retinol binding protein 1)
- REEP1 (receptor accessory protein 1)
- RNF167 (ring finger protein 167)
- RRAGD (Ras related GTP binding D)
- S100A2 (S100 calcium binding protein A2)
- S100P (S100 calcium binding protein P)
- SCD (stearoyl-CoA desaturase)
- SLC12A7 (solute carrier family 12 member 7)
- SORBS3 (sorbin and SH3 domain containing 3)
- SPAG4 (sperm associated antigen 4)
- SPARCL1 (SPARC like 1)
- ST6GAL1 (ST6 beta-galactoside alpha-2,6-sialyltransferase 1)
- TMEM176A (transmembrane protein 176A)
- TRIM29 (tripartite motif containing 29)
- TSPAN8 (tetraspanin 8)
- WDR1 (WD repeat domain 1)

Decreased expression (76):
- TMEM158 (transmembrane protein 158)
- PAIP1 (poly(A) binding protein interacting protein 1)
- WNT5A (Wnt family member 5A)
- VCAN (versican)
- CD1E (CD1e molecule)
- BPTF (bromodomain PHD finger transcription factor)
- ARMCX2 (armadillo repeat containing X-linked 2)
- LRRC15 (leucine rich repeat containing 15)
- ITFG1 (integrin alpha FG-GAP repeat containing 1)
- DPP4 (dipeptidyl peptidase 4)
- DENND1B (DENN domain containing 1B)
- PTPRK (protein tyrosine phosphatase receptor type K)
- TPBG (trophoblast glycoprotein)
- MDFIC (MyoD family inhibitor domain containing)
- PDZK1IP1 (PDZK1 interacting protein 1)
- CA12 (carbonic anhydrase 12)
- LDOC1 (LDOC1 regulator of NFKB signaling)
- MYH10 (myosin heavy chain 10)
- NPY1R (neuropeptide Y receptor Y1)
- ANO3 (anoctamin 3)
- ARMCX1 (armadillo repeat containing X-linked 1)
- GREB1 (growth regulating estrogen receptor binding 1)
- PLOD2 (procollagen-lysine,2-oxoglutarate 5-dioxygenase 2)
- CD1B (CD1b molecule)
- IGKC (immunoglobulin kappa constant)
- CDH1 (cadherin 1)
- RBP4 (retinol binding protein 4)
- TRD (T cell receptor delta locus)
- DPYD (dihydropyrimidine dehydrogenase)
- IGL (immunoglobulin lambda locus)
- IPO13 (importin 13)
- ZNF91 (zinc finger protein 91)
- DERA (deoxyribose-phosphate aldolase)
- NELL2 (neural EGFL like 2)
- HES1 (hes family bHLH transcription factor 1)
- GREM1 (gremlin 1, DAN family BMP antagonist)
- TFF1 (trefoil factor 1)
- SLC16A4 (solute carrier family 16 member 4)
- SCN3A (sodium voltage-gated channel alpha subunit 3)
- RASGRP1 (RAS guanyl releasing protein 1)
- P3H2 (prolyl 3-hydroxylase 2)
- TKT (transketolase)
- LXN (latexin)
- PBX1 (PBX homeobox 1)
- MYOF (myoferlin)
- CD200 (CD200 molecule)
- IL7R (interleukin 7 receptor)
- PCYOX1 (prenylcysteine oxidase 1)
- PRRC2C (proline rich coiled-coil 2C)
- H2BC5 (H2B clustered histone 5)
- CRYBG1 (crystallin beta-gamma domain containing 1)
- SPARC (secreted protein acidic and cysteine rich)
- RNF128 (ring finger protein 128)
- NRIP1 (nuclear receptor interacting protein 1)
- SULF1 (sulfatase 1)
- BPHL (biphenyl hydrolase like)
- LPAR2 (lysophosphatidic acid receptor 2)
- SPOCK1 (SPARC (osteonectin), cwcv and kazal like domains proteoglycan 1)
- MEIS2 (Meis homeobox 2)
- CAMK2N1 (calcium/calmodulin dependent protein kinase II inhibitor 1)
- KANK1 (KN motif and ankyrin repeat domains 1)
- EXPH5 (exophilin 5)
- GABRA5 (gamma-aminobutyric acid type A receptor subunit alpha5)
- TNFRSF11B (TNF receptor superfamily member 11b)
- MMP3 (matrix metallopeptidase 3)
- TIMP3 (TIMP metallopeptidase inhibitor 3)
- KRT81 (keratin 81)
- MME (membrane metalloendopeptidase)
- RCBTB2 (RCC1 and BTB domain containing protein 2)
- SFRP1 (secreted frizzled related protein 1)
- ENPP2 (ectonucleotide pyrophosphatase/phosphodiesterase 2)
- BCL6 (BCL6 transcription repressor)
- FCHO1 (FCH and mu domain containing endocytic adaptor 1)
- NID2 (nidogen 2)
- TFPI2 (tissue factor pathway inhibitor 2)
- TNFSF10 (TNF superfamily member 10)
